Organism: Homo sapiens
Source: Harmonizome dataset LINCS L1000 CMAP Signatures of Differentially Expressed Genes for Small Molecules
Set type: small molecule perturbation
Association: gene-small molecule associations by differential expression of gene following small molecule perturbation
Measurement: gene expression by L1000 assay

Increased expression (31):
- ABHD4 (abhydrolase domain containing 4, N-acyl phospholipase B)
- ACKR3 (atypical chemokine receptor 3)
- ADGRG1 (adhesion G protein-coupled receptor G1)
- ANPEP (alanyl aminopeptidase, membrane)
- BEX1 (brain expressed X-linked 1)
- CXCL8 (C-X-C motif chemokine ligand 8)
- CYP1A1 (cytochrome P450 family 1 subfamily A member 1)
- CYP1B1 (cytochrome P450 family 1 subfamily B member 1)
- DHRS2 (dehydrogenase/reductase 2)
- FGFR3 (fibroblast growth factor receptor 3)
- FOSL1 (FOS like 1, AP-1 transcription factor subunit)
- G6PD (glucose-6-phosphate dehydrogenase)
- GADD45A (growth arrest and DNA damage inducible alpha)
- HMOX1 (heme oxygenase 1)
- JUN (Jun proto-oncogene, AP-1 transcription factor subunit)
- KLF4 (KLF transcription factor 4)
- KRT19 (keratin 19)
- KRT7 (keratin 7)
- LAMP3 (lysosome associated membrane protein 3)
- MAFF (MAF bZIP transcription factor F)
- MAPKAPK5 (MAPK activated protein kinase 5)
- NEAT1 (nuclear paraspeckle assembly transcript 1)
- NQO1 (NAD(P)H quinone dehydrogenase 1)
- PLPP3 (phospholipid phosphatase 3)
- PROM1 (prominin 1)
- SH3BP4 (SH3 domain binding protein 4)
- TIPARP (TCDD inducible poly(ADP-ribose) polymerase)
- TNFAIP2 (TNF alpha induced protein 2)
- TSKU (tsukushi, small leucine rich proteoglycan)
- UCHL1 (ubiquitin C-terminal hydrolase L1)
- UGDH (UDP-glucose 6-dehydrogenase)

Decreased expression (8):
1060P11.3 FABP1 FASTKD5 IGHD IGHM IGKV3-20 IGLV3-19 POSTN

Gene list: BRD-A22713669_BVT 948_MCF7_6.0_h_10.0_um
